Gene set: CPC010 MCF7 6H-BRD-K99633092-10.0
Species: Homo sapiens
Database: Enrichr library LINCS L1000 Chem Pert
Set type: genes differentially expressed after treatment with a drug or compound
Resource: https://clue.io/

Up-regulated or higher (176):
EHD2, HIGD1B, CACNG4, NPRL3, AMACR, ACVR2B, CD3G, AQP1, FOXF1, GLP2R, ARF3, CRKL, CCL18, RAD50, AMDHD2, CFH, BHLHE40, ASRGL1, GOLGA2, ARID1A, DGCR11, CCND2, APPBP2, FAM174C, GPR22,
PLK1, CENPF, ESR1, DICER1, GPR107, FGF6, JPT2, PKP3, UBE2C, IFNA2, SPAG7, ADH5, DPM2, TMCO1, C11orf71, ATP6V0E2, COPZ2, HLA-C, HEG1, AK2, FAIM, ARHGAP35, ELF5, DNAH6, OSGIN1,
PAN2, CACNG5, SH3BP5, GART, BAIAP2, C1orf35, GTF3C5, REG1CP, PAGR1, CPS1-IT1, ARL15, BCAN, GYPA, GALNS, ITPR1, SYK, ATAD3A, EPOR, MELK, ATP2C1, TLCD3A, CD33, ADAM11, CD44, PRCP,
HDAC6, CAPN10, CEP104, MAP3K7, APEH, BAP1, DCAF10, GARRE1, PTPRF, C5, HNF4G, HSPH1, ERAP1, EI24, C1orf54, PTK2B, UTP14A, ART1, SPACA9, ZNF821, PRKAR1B, ADCYAP1, H2BC4, HEMK1, RASGRF1,
LMO4, APBA1, BLOC1S1, ATP2B1, GCFC2, LAP3, SLC27A3, HOMER2, TRIM13, MPC2, CRB1, TCP10L3, FOXC2, ACVRL1, ITGB1, FBXL12, CSNK2A1, SKIC2, DNAAF2, ZC3H7B, C1orf116, NABP1, ARID5B, TAF1A, MFSD1,
DYRK2, AASS, CCDC59, CCKBR, SORBS3, ADRA2A, CHD8, ADAMTS7, AGK, CERS4, EIF4EBP2, HOPX, GPRASP3, EGFR, FLAD1, ODR4, CCR9, IGHM, PWP1, EN1, DMWD, HESX1, P4HA2, CLDN7, SMNDC1,
FGF5, APRT, SIRT3, BAG4, GABRB3, FAM149B1, CLEC16A, EPHX2, CALU, ARHGAP33, CCL25, ANKRD17, DLEC1, CA4, PNP, CA14, PRKAR1A, ANKFY1, MAIP1, ATPAF2, ABCA5, ANP32A, H4C11, RASL12, DYSF,
CELF3

Down-regulated or lower (55):
- ACTL7A (actin like 7A)
- AGGF1 (angiogenic factor with G-patch and FHA domains 1)
- ALDOA (aldolase, fructose-bisphosphate A)
- APOA1 (apolipoprotein A1)
- ATP1B1 (ATPase Na+/K+ transporting subunit beta 1)
- ATP8B2 (ATPase phospholipid transporting 8B2)
- BCKDHB (branched chain keto acid dehydrogenase E1 subunit beta)
- BCL6 (BCL6 transcription repressor)
- BDH1 (3-hydroxybutyrate dehydrogenase 1)
- CABP2 (calcium binding protein 2)
- CAPZA2 (capping actin protein of muscle Z-line subunit alpha 2)
- CASP7 (caspase 7)
- CCL19 (C-C motif chemokine ligand 19)
- CCL5 (C-C motif chemokine ligand 5)
- CD320 (CD320 molecule)
- CDK4 (cyclin dependent kinase 4)
- CDYL (chromodomain Y like)
- CHEK2 (checkpoint kinase 2)
- CLCNKB (chloride voltage-gated channel Kb)
- CLEC1B (C-type lectin domain family 1 member B)
- CLUL1 (clusterin like 1)
- COPB2 (coat protein complex I subunit beta 2)
- COX7C (cytochrome c oxidase subunit 7C)
- CPA2 (carboxypeptidase A2)
- CPOX (coproporphyrinogen oxidase)
- CRYBB1 (crystallin beta B1)
- DDR1 (discoidin domain receptor tyrosine kinase 1)
- DOC2B (double C2 domain beta)
- EPS8L2 (EPS8 signaling adaptor L2)
- FKBP14 (FKBP prolyl isomerase 14)
- HNF4A (hepatocyte nuclear factor 4 alpha)
- ICMT (isoprenylcysteine carboxyl methyltransferase)
- IDH3G (isocitrate dehydrogenase (NAD(+)) 3 non-catalytic subunit gamma)
- IGFALS (insulin like growth factor binding protein acid labile subunit)
- IL12A (interleukin 12A)
- INF2 (inverted formin 2)
- KAT8 (lysine acetyltransferase 8)
- KCNK15 (potassium two pore domain channel subfamily K member 15)
- KDELR2 (KDEL endoplasmic reticulum protein retention receptor 2)
- KRT31 (keratin 31)
- LAMP2 (lysosome associated membrane protein 2)
- MAGOHB (mago homolog B, exon junction complex subunit)
- MIIP (migration and invasion inhibitory protein)
- NAP1L1 (nucleosome assembly protein 1 like 1)
- NPAS1 (neuronal PAS domain protein 1)
- NSUN7 (NOP2/Sun RNA methyltransferase family member 7)
- NUDT7 (nudix hydrolase 7)
- PDIA5 (protein disulfide isomerase family A member 5)
- PLEKHH3 (pleckstrin homology, MyTH4 and FERM domain containing H3)
- SMC3 (structural maintenance of chromosomes 3)
- TNFAIP8 (TNF alpha induced protein 8)
- TRIM2 (tripartite motif containing 2)
- WHRN (whirlin)
- ZNF148 (zinc finger protein 148)
- ZNF407 (zinc finger protein 407)
